Organism: Homo sapiens
Source: CM4AI KOLF21J CRISPRi Gene Perturbation Atlas, Harmonizome

Up-regulated genes (265):
AAMP, ACE2, ACKR3, ACSM5, ADAM29, ADAM8, ADGB, ADH1A, ADH1C, ALKBH1, AMFR, AMHR2, AMTN, ANKRD55, ANXA10, ANXA8, APLN, APOBEC1, ARHGAP15, ARHGDIA, ARHGDIB, ARR3, ATOH8, ATXN3, B3GALT4,
B9D1, BCL10, BEST3, BHLHA9, BMP3, BPI, BPIFB4, C1orf162, C1QBP, C5orf46, CA13, CALCA, CAMKMT, CAPN11, CCDC30, CCDC38, CCDC42, CD160, CD226, CEP120, CHRFAM7A, CHRM1, CHRND, CIMAP3, CKB,
CLDN16, CLDN34, CMTM5, CNIH1, CNOT11, CNTNAP3C, COMMD4, CPA3, CPLX3, CSN2, CST1, CSTL1, CTSW, CXCL16, DARS2, DCST2, DCUN1D5, DDC, DEFB124, DGCR8, DLL1, DMBX1, DNAAF6, DPF3, DUSP29,
EFCAB12, EGR3, ELOB, ENTPD8, FAM43B, FBXL22, FGFBP2, GAB2, GAPDH, GATD1, GDF15, GJB4, GLOD5, GLRB, GLYAT, GML, GNAS, GNAT2, GNGT2, GNPAT, GPAT2, GPBAR1, GPR108, GPR75, GRIK2,
GUCY2F, H2AC1, H2BC3, H3-7, HAS1, HDAC11, HHLA2, HK3, HOPX, HORMAD2, HS3ST6, HSPA13, HTRA4, IER3IP1, IGSF8, IL17B, IL17REL, IL22RA1, IL31RA, INSM1, IRF8, ISL1, ISL2, ITIH1, KCNA2,
KCNA5, KCNIP3, KCNK15, KDM4B, KIF4B, KLHL33, KY, LAMB3, LAMP5, LANCL3, LCN15, LCP2, LIAS, LIPN, LRIT3, LRRC15, LRRN4, LTB4R2, LUC7L, LYNX1, MBNL2, MDFIC2, METTL9, MINDY3, MOBP,
MOV10L1, MPL, MR1, MUC6, MYEOV, MYH7, MYLK2, NADSYN1, NCAPD3, NDUFS8, NEUROD1, NFE2, NFILZ, NGB, NKPD1, NPIPA7, NPIPB8, NPM1, NPR2, OLIG2, OOSP3, OPRD1, OR4D2, P2RX1, PDE7B,
PDE8A, PDF, PERM1, PF4V1, PHACTR3, PHOX2A, PITX2, PLA2G4B, POU3F3, PRDM12, PRDX2, PRDX6, PRELID1, PRMT2, PRR15L, PXDC1, PXMP2, RAD52, RAG2, RAPH1, RDH16, RNF113B, RNF17, RNF5, RP1,
RPL18A, RPL3, RPL8, RUFY4, RUMY3, RXRG, SAMD5, SET, SFTPA1, SHISA7, SHISA8, SLC25A3, SLC39A12, SLC52A1, SLC6A12, SLC8A3, SLIT2, SMARCD2, SMTNL1, SNRK, SOAT2, SOWAHB, SPOCK2, SPPL3, STX4,
SUN3, SYT15, TAS2R13, TAS2R46, TBC1D21, TCERG1L, THPO, TIMM8A, TMEM132E, TMEM275, TNR, TPTE2, TRDN, TREML2, TREX2, TRIM77, TSSK1B, TST, TUBA1A, TUBB4A, TULP4, TXNDC17, TYMP, UFD1, USE1,
VCX3A, VSIG10, WASL, WSB1, YBX1, YPEL4, ZBED1, ZFP92, ZNF121, ZNF43, ZNF471, ZNF556, ZNF611, ZNF98, ZNRF1

Silenced gene: ZNF579
